Organism: Mus musculus
Source: Enrichr library RNAseq Automatic GEO Signatures Mouse
Set type: genes differentially expressed between conditions of a GEO RNA-seq study

Up-regulated or higher (250):
2310022B05Rik, Actg1, Add3, Adnp2, Afdn, Akt3, Als2cl, Angptl4, Ankrd27, Anxa1, Apaf1, Arhgap44, Arhgef1, Arhgef28, Arhgef7, Arid5a, Arid5b, Asprv1, Atp10b, Atp2b1, Atp6v1g2, Atxn2, B430305J03Rik, Bach1, Bach2,
Batf3, BC022960, BC094916, Bcl11a, Bcl2, Bcl2l1, Bcl7a, Bik, Bnip5, Btg1, Btg2, Capn1, Capn11, Capn2, Casp12, Casp2, Cbx7, Ccn2, Ccng2, Ccp110, Cd200r3, Cd300lf, Cdc14b, Cdh1, Cdk19,
Ceacam1, Cebpd, Cecr2, Cep120, Cfap43, Chmp4c, Chrnb1, Cldn5, Cmtm3, Colec10, Cpt1a, Crtc3, Csf2rb, Ctps2, Cxadr, Cybrd1, Cyp1b1, D2hgdh, D7Ertd443e, Dcp1b, Dedd2, Degs2, Dennd2b, Dlk2, Dnah6,
Dock7, Donson, Dop1b, Dtx3l, Dtx4, Efna5, Egr3, Endod1, Erbb3, Errfi1, Etl4, Evl, Faxc, Fbxl5, Fbxo31, Fbxo32, Fos, Foxp1, Foxq1, Frmd8, Gab2, Gadd45b, Gan, Gatd1, Gbp2,
Gdf15, Gdpd1, Gm13717, Gm21960, Gmip, Gnpda1, Gnptab, Gpatch2l, Gpr137b, Gpr35, Grb14, Grb7, H2-Ab1, Hdac7, Herpud2, Hip1r, Hmga1, Hs3st3a1, Ifi209, Ifnlr1, Igf1r, Ighg1, Ighg2b, Ighv3-6, Igkc,
Igkv1-135, Igkv12-41, Iglv3, Il17ra, Iqsec1, Itgb8, Jun, Junb, Kat2b, Kcnip2, Kctd20, Kif21b, Kit, Krt7, Leprotl1, Lgals9, Lmbr1l, Lpar2, Lpcat1, Lrch1, Lrrc8a, Ltbp1, M1ap, Map1lc3b, Map3k14,
Map3k8, Map4, Mapkapk2, Mast4, Meaf6, Mllt6, Mndal, Mrtfa, Mrtfb, Mt1, Mt2, Mturn, Mybpc2, Myh14, Myo1e, N4bp2l1, Nceh1, Nck2, Ncoa2, Nhsl1, Npc1, Nsmf, Osmr, Otud1, Paip2,
Parp14, Pdk4, Pfkfb3, Phf13, Pianp, Pik3c2a, Pim2, Pak1, Plcl2, Plekha5, Plekho2, Plscr4, Pnrc1, Prelp, Prxl2c, Ptk2b, Ptpn2, Rasgef1b, Rcan3, Reep4, Rgs20, Rhoc, Rhou, Rnf125, Zfp36,
RP24-560O24.2, Rragd, Rtn4, S100a11, Samd3, Sbno2, Scmh1, Septin8, Serinc5, Spic, Sesn3, Sh3rf1, Skap2, Slc12a2, Slc12a6, Slc12a7, Gda, Slc25a30, Slc41a2, Slc49a4, Sorl1, Spice1, Sqstm1, Add1, Stat3,
Synpo, Tacc2, Tbl1xr1, Tcim, Tcte2, Tgfb1, Thbs1, Thra, Tmeff1, Tmem140, Tmem184b, Tnfrsf14, Tprg1l, Trp53i11, Tsc22d1, Ubald2, Ube2d1, Vangl1, Vsig10, Wfdc5, Wfikkn2, Zfp362, Zfp512, Zmiz1, Zmynd15

Down-regulated or lower (250):
Gcdh Cptp Stub1 Rps6kb1 Stx18 Tgfb2 Stx19 Gk Prom2 Rab18 Selenos Pdcl Gpr180 Dpf3 Dnajc3 Mtdh Odad4 Stc2 Agpat1 Txndc5 Sec24d Il18rap Sec16b Ero1b Ampd2
Tmem165 Lman1 Eef1akmt3 Hk2 Slc5a6 Foxb2 Trim10 Hyou1 Cry1 Tars3 Antkmt Hid1 Slc7a5 Zfp324 Cdk2ap1 Asb13 Olah Pigq Wdr62 Cep85 Aass Aqp9 Slc5a5 Gid4 Slc52a2
Uchl5 Csn1s1 Wdr83 Stard10 Ell2 Cidea Pafah2 Atp2b2 Tc2n Lalba Ssr1 Btn2a2 Impdh1 Aldoc Smyd5 Slc29a1 Kcnk1 Aldh18a1 Rab7b Slc7a4 Acly Serhl Slc20a1 AW011738 Slc60a1
Acot6 Spout1 Fut4 Rabl6 Slc28a3 Edem2 Cadps2 Elovl1 B4galt1 Yipf5 Synj2bp Shisa7 Arfip2 Pfkfb2 Slc2a1 Ero1a Btn1a1 Naaladl2 Coq3 Gale Slc38a3 Hdhd3 Slc35h1 Siah2 Vmn2r-ps21
Pfkl Pdhb Prok1 4930432E11Rik Osgin1 Eef1e1 Sgsm3 Abr Otop1 Derl3 Marveld1 Abcg2 Adrb1 Sez6l Lao1 Polr2i Dnaaf8 C1qtnf1 Slc2a9 Tpd52 Cdk18 Dnajc6 Mgat2 Sapcd2 Npnt
Gzf1 Gpt2 Ssr2 Slc41a1 Frrs1 Kcnk6 Ufl1 Fra10ac1 Ret Nudt22 Ndufa3 Bhlha15 Lurap1 Paqr4 Btg3 Pradc1 Slc75a1 Mims2 Cdk5rap3 Gnl3l Cmtm6 Uck2 Steap2 Acaca Slc25a33
Bet1 Mcfd2 Chd9 Scfd2 Scd2 Syt9 Hook1 Pgd Gm11437 Mocs1 Mrpl58 P4hb Larp1b Cnpy3 Ddx1 Flvcr2 Ldha Spcs3 Mlec 6430548M08Rik Ssx2ip Zfp692 Farsb Trim46 Galnt10
Mpi Steap1 Rnf145 G0s2 Mdh1 Chrdl2 Ttyh3 Rtl5 Slc25a15 Ndufc2 Yrdc Mydgf Uba5 Sec23b Gfpt1 Edem3 Smim22 Sec14l2 Tmed3 Tmed5 Pold3 Nars2 Slc39a11 Slc33a1 D630039A03Rik
Snrnp70 Plk5 Angpt1 Acat1 Egf Ndufa12 Sowahb Smpdl3b Gmppb Fam110a Reep6 Trabd Tom1 Ggt1 Sec11c Copz1 Akt1 Slc34a2 Nans Rnf207 Ufsp2 Acacb Osbpl1a Tmem248 Rps6ka1
Pgp Homer2 Nme6 Ppfia1 Cd177 Usp2 Pomgnt1 Gbf1 Folr1 Nbea Rnf121 Kctd14 Csn1s2b Prkaa2 Fhip1b Map2k6 Smim1 Cpox Lpo Tpd52l1 Rasef Tfrc Per2 St6gal1 Slc35a3

Gene list: Tdp-43 Downstream Tardbp Ko GSE116456 1
Study: GSE116456
